# CPC014 MCF7 6H-tretinoin-10.0

Organism: Homo sapiens
Source: Enrichr library LINCS L1000 Chem Pert
Set type: genes differentially expressed after treatment with a drug or compound
Resource: https://clue.io/

Up-regulated or higher (50):
ADARB1, ADH5, AFM, ANK1, ANXA2P2, APEH, APIP, ARL3, BHLHE40, BLNK, BLOC1S1, BTBD2, CASP6, CHKB, CRTC3, CRY2, CRYGB, CRYGC, CST8, DKC1, DNAJB2, FDFT1, FERMT2, FKBP1A, GABRP,
GM2A, GTF3A, GUF1, HESX1, HK1, HSPA1A, IPO7, IQGAP1, KNG1, MPP3, MYO1F, PLCB3, POP4, PRL, PROS1, PRSS23, PTK2B, RAC2, RECK, SMNDC1, SORBS3, TM9SF1, TP53BP1, TRIM13, ZNF451

Down-regulated or lower (27):
- CLCNKB (chloride voltage-gated channel Kb)
- RBCK1 (RANBP2-type and C3HC4-type zinc finger containing 1)
- REX1BD (required for excision 1-B domain containing)
- TUBB6 (tubulin beta 6 class V)
- TRAPPC6A (trafficking protein particle complex subunit 6A)
- CILP (cartilage intermediate layer protein)
- WASHC3 (WASH complex subunit 3)
- P2RY14 (purinergic receptor P2Y14)
- IDH3A (isocitrate dehydrogenase (NAD(+)) 3 catalytic subunit alpha)
- CLTA (clathrin light chain A)
- NR0B1 (nuclear receptor subfamily 0 group B member 1)
- TFDP1 (transcription factor Dp-1)
- CIZ1 (CDKN1A interacting zinc finger protein 1)
- BBS4 (Bardet-Biedl syndrome 4)
- HLA-DRA (major histocompatibility complex, class II, DR alpha)
- GAPDH (glyceraldehyde-3-phosphate dehydrogenase)
- TMEM230 (transmembrane protein 230)
- CAP2 (cyclase associated actin cytoskeleton regulatory protein 2)
- LOC644450
- GPR161 (G protein-coupled receptor 161)
- APC2 (APC regulator of Wnt signaling pathway 2)
- NR0B2 (nuclear receptor subfamily 0 group B member 2)
- APMAP (adipocyte plasma membrane associated protein)
- ENPP1 (ectonucleotide pyrophosphatase/phosphodiesterase 1)
- AAK1 (AP2 associated kinase 1)
- CDC14B (cell division cycle 14B)
- TAOK2 (TAO kinase 2)
